TRAF3IP1
Homo sapiens, Harmonizome dataset CM4AI KOLF21J CRISPRi Gene Perturbation Atlas

TNF receptor-associated factor 3 interacting protein 1.  (NCBI Entrez Gene Database, 26146)

Set type: gene perturbation
Association: gene-gene perturbation associations by differential expression of gene A following perturbation of gene B
Measurement: gene expression by RNA-seq

Increased expression (203):
TAS2R30, CYP2E1, TRIM15, UGT1A1, PRSS41, INSM2, FOXA2, TM4SF1, HES4, UNC13C, SLC46A3, LRRC8E, PPP3R2, TBX20, TAS2R5, NDRG1, GJA4, GJA3, TMEM212, AGTR1, DNAJC5G, CHRNG, TCHH, RASSF10, SP7,
C11orf87, ADGB, FAM194C, SPNS2, CPB2, MAGED4, ADAT3, LRRC61, FLI1, FCRL5, SHCBP1L, OSR2, VSTM2L, PAX6, ARHGAP36, CSMD3, C6orf58, LRG1, XCL1, NEU4, SLC44A4, OR2A25, CIMIP2C, HBG1, BGN,
ALX4, ADGRG3, RHCG, PDF, CEACAM6, TMPRSS6, TSPAN1, CCN3, DNAAF6, SMIM35, GNG14, EXOC1L, ANKRD42-DT, REELD1, CEP15, NOTCH2NLB, PRRT1B, LINC02798, H4C14, BHLHE41, GATA4, SCRT2, PSAPL1, GOLGA6L4, IRF8,
CCDC13, PTPRC, IL12RB1, SOX21, OR2A1, C1QL2, OR2L2, CNOT7, SYT15, LTB, PXDC1, GPR85, FAM131C, FMR1NB, VCX3A, S100P, CCR3, LOC390937, DIO1, PRSS57, GLT1D1, AKNAD1, MAB21L2, RSPH10B, DRD2,
NUPR1, LMOD2, CCDC184, COX7B2, HMGCS2, KRT222, SULT2B1, GNG8, PDCL2, NACA2, GAL3ST2, DNAJB13, RNF112, SLC13A1, C11orf91, ALOXE3, SYNPO, LRRC25, MOBP, EFCC1, ADAP1, SERPINB3, ADAM18, EOMES, SYT5,
ADRA2A, TCAP, LYPD5, BCO1, IL1B, KISS1, FBXL22, CHRNA5, TRHR, SCNN1D, IBSP, HSD11B1, UPK1A, VSX1, IRX5, MYOZ2, ANGPTL3, ADRA1B, ACAN, THEM6, LRRC38, ANKRD2, PSD4, SGCG, CLEC14A,
ITGB1BP2, PODNL1, CHRNB4, THEMIS, PRDM1, AGBL4, SLC10A5, SLC8A3, PRRX1, FAM25C, PLGLB1, ALOX5AP, OR13A1, ACKR2, MST1, EMP1, DDX4, CSTPP1, FAM240C, PSORS1C2, HLA-G, THEMIS2, ANKRD18A, TRIM72, ZDHHC11B,
TSPAN6, ETHE1, C6orf89, TOP3B, IMMT, YPEL4, PCDHA6, RABGAP1, ADSS1, CORO6, FBXO11, TULP4, ARMH3, CCNH, ASAH2, SH3BP1, MID1IP1, CENPM, FAM78B, LRSAM1, GOLGA8B, MAGED1, TRIM23, CNBD1, ZBTB26,
CFL1, TMEM231, ZNF562

Decreased expression (106):
- MOGAT3 (monoacylglycerol O-acyltransferase 3)
- GEMIN5 (gem nuclear organelle associated protein 5)
- OR1F1 (olfactory receptor family 1 subfamily F member 1)
- SCN3B (sodium voltage-gated channel beta subunit 3)
- ZMYND15 (zinc finger MYND-type containing 15)
- DCAF12L1 (DDB1 and CUL4 associated factor 12 like 1)
- CLDN1 (claudin 1)
- TNFRSF18 (TNF receptor superfamily member 18)
- CD48 (CD48 molecule)
- GFI1B (growth factor independent 1B transcriptional repressor)
- ZNF578 (zinc finger protein 578)
- CPTP (ceramide-1-phosphate transfer protein)
- IFT54 (intraflagellar transport 54)
- THAP10 (THAP domain containing 10)
- MRO (maestro)
- KCNMB1 (potassium calcium-activated channel subfamily M regulatory beta subunit 1)
- USF1 (upstream transcription factor 1)
- NWD2 (NACHT and WD repeat domain containing 2)
- FGF4 (fibroblast growth factor 4)
- SRPRB (SRP receptor subunit beta)
- GPR78 (G protein-coupled receptor 78)
- NOXRED1 (NADP dependent oxidoreductase domain containing 1)
- GRM2 (glutamate metabotropic receptor 2)
- FXYD2 (FXYD domain containing ion transport regulator 2)
- RGS11 (regulator of G protein signaling 11)
- SV2C (synaptic vesicle glycoprotein 2C)
- P2RX3 (purinergic receptor P2X 3)
- RHBDL1 (rhomboid like 1)
- VSTM1 (V-set and transmembrane domain containing 1)
- RBM26 (RNA binding motif protein 26)
- CLDN15 (claudin 15)
- BEND5 (BEN domain containing 5)
- MCHR1 (melanin concentrating hormone receptor 1)
- SPACA9 (sperm acrosome associated 9)
- GBX1 (gastrulation brain homeobox 1)
- OGFR (opioid growth factor receptor)
- CNGB3 (cyclic nucleotide gated channel subunit beta 3)
- GRHL1 (grainyhead like transcription factor 1)
- NAALADL1 (N-acetylated alpha-linked acidic dipeptidase like 1)
- APOBEC4 (apolipoprotein B mRNA editing enzyme catalytic polypeptide like 4)
- SLC47A2 (solute carrier family 47 member 2)
- GBGT1 (globoside alpha-1,3-N-acetylgalactosaminyltransferase 1 (FORS blood group))
- CBX4 (chromobox 4)
- SAMD15 (sterile alpha motif domain containing 15)
- RPL28 (ribosomal protein L28)
- XK (X-linked Kx blood group antigen, Kell and VPS13A binding protein)
- FOXN4 (forkhead box N4)
- TEX19 (testis expressed 19)
- PLPP7 (phospholipid phosphatase 7 (inactive))
- SPATA12 (spermatogenesis associated 12)
- SPMIP5 (sperm microtubule inner protein 5)
- USP21 (ubiquitin specific peptidase 21)
- BEND3 (BEN domain containing 3)
- NDUFC2 (NADH:ubiquinone oxidoreductase subunit C2)
- FTSJ1 (FtsJ RNA 2'-O-methyltransferase 1)
- SS18L2 (SS18 like 2)
- RGP1 (RGP1 partner of RAB6A GEF complex)
- ZBTB5 (zinc finger and BTB domain containing 5)
- GPSM2 (G protein signaling modulator 2)
- AP3D1 (adaptor related protein complex 3 subunit delta 1)
- SAMD4A (sterile alpha motif domain containing 4A)
- RPS6KA2 (ribosomal protein S6 kinase A2)
- ARG1 (arginase 1)
- RBKS (ribokinase)
- DUSP16 (dual specificity phosphatase 16)
- SOX6 (SRY-box transcription factor 6)
- BUD31 (BUD31 spliceosome associated protein)
- RSPO2 (R-spondin 2)
- NPIPB12 (nuclear pore complex interacting protein family member B12)
- TMEFF2 (transmembrane protein with EGF like and two follistatin like domains 2)
- PLPP3 (phospholipid phosphatase 3)
- DEUP1 (deuterosome assembly protein 1)
- SDF4 (stromal cell derived factor 4)
- ARHGEF39 (Rho guanine nucleotide exchange factor 39)
- AMMECR1L (AMMECR1 like)
- SEC14L1 (SEC14 like lipid binding 1)
- ABHD11 (abhydrolase domain containing 11)
- TPRN (taperin)
- UGP2 (UDP-glucose pyrophosphorylase 2)
- AURKB (aurora kinase B)
- WFS1 (wolframin ER transmembrane glycoprotein)
- POLA2 (DNA polymerase alpha 2, accessory subunit)
- ICMT (isoprenylcysteine carboxyl methyltransferase)
- ATG4C (autophagy related 4C cysteine peptidase)
- CHMP1B (charged multivesicular body protein 1B)
- B3GALNT2 (beta-1,3-N-acetylgalactosaminyltransferase 2)
- NBDY (negative regulator of P-body association)
- TECPR2 (tectonin beta-propeller repeat containing 2)
- SYNGR1 (synaptogyrin 1)
- GLDC (glycine decarboxylase)
- MCM3AP (minichromosome maintenance complex component 3 associated protein)
- MTMR1 (myotubularin related protein 1)
- PAF1 (PAF1 component of Paf1/RNA polymerase II complex)
- TBC1D16 (TBC1 domain family member 16)
- OAT (ornithine aminotransferase)
- NDUFA2 (NADH:ubiquinone oxidoreductase subunit A2)
- ATOSB (atos homolog B)
- C20orf203 (chromosome 20 open reading frame 203)
- CBARP (CACN subunit beta associated regulatory protein)
- SPATA16 (spermatogenesis associated 16)
- GDF3 (growth differentiation factor 3)
- GDPD5 (glycerophosphodiester phosphodiesterase domain containing 5)
- OCIAD1 (OCIA domain containing 1)
- MRPL39 (mitochondrial ribosomal protein L39)
- TMEM265 (transmembrane protein 265)
- CCNG1 (cyclin G1)
